Organism: Homo sapiens
Source: Enrichr library HDSigDB Human 2021
Set type: gene signatures collected for Huntington's disease research
Resource: https://www.hdinhd.org/

Genes (841):
ABCA17P ABCA4 ABCG1 ABI3BP ABLIM3 ACAP1 ACBD4 ACCS ACHE ACOT1 ACOT11 ACOT2 ACOT4 ACP5 ACRBP ACVRL1 ACYP2 ADAM12 ADAM33 ADAMTS14 ADAMTS15 ADAMTS18 ADAMTSL2 ADARB2 ADCY4
ADGRF1 ADGRG5 ADGRG6 ADH1A ADH1B ADH1C AFAP1L1 AFP AGT ALDH3B1 ALPK2 AMBN ANGPT2 ANKRD22 ANKRD33 ANKRD33B ANKRD53 ANO1 ANO2 ANO4 ANO9 AP1S3 APLN APOBEC3B APOBEC3D
APOBEC3F APOBEC3G APOBEC3H APOC1 APOL6 AQP3 ARAP2 ARHGAP20 ARHGAP24 ARHGAP40 ARHGDIG ARHGEF15 ARMC12 ARMC3 ART5 ASB9 ASIC3 ASMT ATG16L2 ATG9B ATP1A3 ATP8A2 B4GALNT1 BARHL2 BARX2
BATF2 BDH1 BDKRB2 BEND7 BEX1 BEX2 BHLHE40 BIRC7 BOK BSPRY C1QL4 C3 C4A C4B C4B_2 C7 CABP1 CACNA1E CACNA2D4 CADPS2 CALN1 CAMK1G CAMK2N2 CAPN11 CASQ1
CAT CATSPERQ CAV1 CAV2 CAVIN1 CAVIN3 CCDC125 CCDC126 CCDC160 CCDC17 CCDC183 CCDC3 CCDC33 CCK CCL18 CCL3 CCL3L1 CCL3L3 CCM2L CCN3 CCSER1 CD164L2 CD1D CD38 CD40
CD44 CD52 CD72 CD80 CD9 CD93 CDA CDH15 CDH23 CDH26 CDH6 CDHR1 CEMIP CES3 CHAC1 CHD5 CHRFAM7A CHRNA7 CIMAP1B CLDN10 CLDN19 CLDN9 CLIC5 CNBD2 CNMD
CNN1 CNTN2 CNTNAP2 CNTNAP5 COL15A1 COL24A1 COL3A1 COL5A3 COL6A6 COL7A1 COMT CPNE4 CPNE8 CPT1A CPT1B CRACDL CRIP1 CRYAA CRYBA4 CRYBB1 CSMD2 CTHRC1 CTNNA2 CXADR CXCL1
CXCL2 CXCL3 CXCL5 CXCL6 CXXC4 CYBA CYP19A1 CYP26A1 CYP2J2 CYRIA CYTH4 DAPL1 DBNDD2 DCC DCLK1 DCT DENND2C DENND2D DGKK DHRS3 DIPK1C DISP2 DKK1 DKK2 DLGAP3
DLL4 DNAAF3 DNAH8 DOC2GP DOCK3 DOCK9 DPEP1 DRD1 DRD2 DSC3 DSCAM DSCAML1 DSG2 DUOXA2 DUSP13B DUSP2 EBI3 ECEL1 ECSCR EDN1 EGFLAM ELAVL4 ELF3 ELOVL2 ELOVL7
EMP3 ENPP4 EOMES EPDR1 EPHA1 EPHX4 EPS8L1 ERICH5 ESM1 ESPN ESRP1 ETV2 EXOC3L1 EXOC3L2 EXTL1 EYA4 F10 F2RL2 FAM110C FAM124A FAM124B FAM131C FAM162B FAM171B FAM184A
FAM209A FAM209B FAM221A FAM227B FAM47A FAM47B FAM47C FAM47DP FAXDC2 FBLN5 FBXL16 FBXO2 FBXO24 FCER2 FGD3 FGF17 FGF8 FGR FHIP1A FKBP1B FLT1 FLT3LG FNDC11 FOSB FOXA2
FOXA3 FOXD2 FOXI3 FOXN4 FOXP2 FOXS1 FREM2 FSTL4 FTCD FXYD1 FXYD3 FXYD7 FZD8 G0S2 GABRQ GADD45B GALNT17 GALNT9 GAPDHS GAS2 GATA2 GBGT1 GC GCNT1 GDF6
GDF7 GDPD2 GFOD1 GFRA3 GGT1 GGT2P GGT3P GGTLC1 GGTLC2 GGTLC3 GIPC2 GIPC3 GIPR GJA4 GLRB GNGT2 GNMT GP5 GPA33 GPM6A GPR119 GPR141 GPR143 GPR20 GPR27
GPR65 GPRIN3 GRB7 GRID2 GRIK2 GRIN3B GRM3 GSG1L GUCY1A2 GXYLT2 H1-3 HAND2 HAPLN1 HBEGF HDAC10 HEG1 HES7 HEYL HID1 HLA-DQA1 HLA-DQA2 HMGCS1 HMX1 HNMT HORMAD1
HOXA7 HOXB2 HOXB6 HOXB8 HOXC10 HOXD10 HPCA HPGD HPN HRH2 HRH3 HRK HS3ST1 HS3ST3A1 HSD17B14 HTR3B HTRA3 HVCN1 HYAL1 ICAM4 IGFBP5 IGSF11 IHO1 IL34 IL4I1
INHBA INSIG1 INSM1 INSYN1 IP6K3 ISG20 ISL1 ISL2 ISM1 ITGA10 ITGB2 ITGB3 ITGB8 ITIH5 JDP2 JPH2 JPH4 KAZALD1 KCNB2 KCNC3 KCNIP3 KCNJ11 KCNJ12 KCNJ16 KCNJ18
KCNJ2 KCNJ8 KCNK2 KCNN1 KCNQ1 KCNQ4 KHDC3L KIAA0319 KIF12 KISS1R KLF15 KLF4 KLF5 KLHL14 KLK10 KLK8 KRT17 KRT20 KRT8 KRTCAP3 L3MBTL4 LAG3 LAMB3 LAMC2 LAPTM5
LDHD LDLRAD2 LGALS1 LGI1 LGI4 LINC00261 LINGO2 LINGO3 LMX1B LONRF2 LOXL4 LRATD1 LRG1 LRGUK LRRC10B LRRC15 LRRC3B LRRC7 LRRTM1 LSMEM2 LTB LTBP2 LTBR LTC4S LVRN
LYPD5 MAB21L2 MAP6 MAPK15 MATN2 MCTP1 MEGF11 MEIOB MEIS1 MEOX2 MESP2 MFAP3L MFAP5 MISP3 MLANA MLIP MLKL MLPH MMP10 MMP9 MOCOS MPPED1 MPZL2 MSC MST1
MST1L MST1R MT1X MT2A MTMR11 MTUS2 MUC1 MYCBPAP MYCT1 MYH6 MYL3 MYL9 MYLK3 MYMK MYO15B MYRF MYRIP NDST3 NEAT1 NEBL NEU4 NEXN NFATC2 NFIB NGEF
NHLRC1 NIBAN1 NIPAL1 NIPAL4 NKAIN4 NKX6-2 NLRC5 NLRP1 NME8 NOS1 NOTUM NOXA1 NPAS4 NPFFR2 NPTX1 NPY5R NR0B1 NRXN3 NTM NTNG2 NTRK1 NUAK1 NXPH4 OBP2A OBP2B
ODAD1 OLFML1 OLFML2A OLIG3 OPRK1 OPTN OTX2 P2RX6 PACSIN1 PADI1 PALM2AKAP2 PAMR1 PANX2 PAPLN PAQR6 PARP9 PAX2 PAX5 PAX6 PAX7 PCDHA11 PCSK4 PCYT2 PDE6B PDPN
PERM1 PFN4 PGGHG PGM5 PHOX2B PID1 PIK3AP1 PIK3IP1 PIK3R5 PIK3R6 PIP5KL1 PITX1 PITX2 PIWIL4 PKHD1 PKIA PKP2 PLA2G7 PLA2R1 PLAC8 PLCD4 PLCG2 PLCXD3 PLEKHA2 PLP2
PLXNB3 PLXNC1 PMEL PODNL1 POU2F2 PPEF1 PPFIA2 PPP1R17 PPP4R3C PRAP1 PRCD PRELP PRICKLE3 PRKG1 PRLR PRMT8 PRND PRPH PRPH2 PRR29 PRRT2 PRSS33 PRSS50 PRSS8 PSD2
PSMB9 PTCHD1 PTGDS PTGER1 PTGES PTK6 PTPN5 PTPRE PTPRO PYROXD2 RAB42 RALYL RAPSN RASD2 RASEF RASGEF1A RASGEF1B RASGRF2 RASGRP3 RASGRP4 RASIP1 RASSF6 RAX RBFOX1 RBKS
RBM11 RBM20 RBP7 RCAN3 REEP1 RELB RELN RENBP RET RGS11 RHBDL2 RHBDL3 RIPOR3 RLN1 RLN2 RNASE1 RNF112 RPP25 RSPO1 RSPO2 RTN4RL1 RUNX2 RYR1 S100A1 S100Z
S1PR1 SACK1F SCARA5 SCG2 SCG3 SDC2 SELENOI SEPTIN4 SERPINA5 SERPINB3 SERPINB4 SERPINF1 SERTM2 SEZ6L SFN SH3TC1 SHD SHISAL1 SIX1 SIX3 SIX6 SLAIN1 SLC13A4 SLC13A5 SLC16A5
SLC17A7 SLC1A4 SLC24A2 SLC24A3 SLC24A4 SLC25A35 SLC25A45 SLC27A2 SLC30A3 SLC38A3 SLC51A SLC52A1 SLC52A2 SLC5A11 SLC5A12 SLC5A5 SLC67A1 SLC6A1 SLC6A11 SLC7A1 SLC7A5 SLC7A7 SLC9A3 SLCO2A1 SLCO4C1
SLCO6A1 SLITRK3 SMPDL3B SMTNL2 SNCB SNTG1 SNX32 SOD3 SOST SOWAHA SOWAHD SOX1 SOX10 SOX17 SOX18 SOX2-OT SP7 SP8 SPATA1 SPN SPOCK1 SPON1 SPP1 SPTBN4 SSC5D
SST SSTR2 SSX1 SSX2 SSX2B SSX3 SSX4 SSX4B SSX5 SSX6P SSX7 SSX8P SSX9P ST14 STAB1 STAC STEAP1 STEAP1B STING1 STK32B STMN2 STX1B STXBP2 STYXL2 SUCNR1
SULT1A1 SULT1A2 SULT1A3 SULT1A4 SULT1C2 SV2B SYN3 SYT1 SYT17 TAC3 TAGLN TAP1 TBC1D2 TBC1D8B TBR1 TBX10 TBX22 TBXA2R TCEAL7 TCF21 TCIRG1 TDH TDRD6 TEKT2 TEKT3
TENM1 TENT5C TESMIN TEX15 THBS1 THNSL2 THPO THRB TIE1 TINAGL1 TLDC2 TMC8 TMEM125 TMEM132D TMEM132E TMEM144 TMEM184A TMEM266 TMEM40 TMIE TMT1B TNFAIP3 TNFRSF9 TNFSF13B TNK1
TOM1L1 TP63 TPRG1 TRIM47 TSACC TSPOAP1 TTLL10 TTLL2 TXNIP UBL4B ULBP1 ULBP2 ULBP3 UNC13D UNC5CL UPB1 USH1C USP18 USP41P UTF1 VAMP1 VEGFD VGF VRTN VSTM2L
VSX2 VWF WIF1 WNT1 WNT8B XIRP1 XPNPEP2 ZC2HC1C ZCCHC12 ZCCHC18 ZDHHC2 ZFP3 ZFP57 ZNF121 ZNF804B ZSCAN10

Set: HD Markers In NSCs GSE74201
Study: GSE74201
